HSF5
Homo sapiens, Harmonizome dataset CM4AI KOLF21J CRISPRi Gene Perturbation Atlas

heat shock transcription factor family member 5.  (NCBI Entrez Gene Database, 124535)

Set type: gene perturbation
Association: gene-gene perturbation associations by differential expression of gene A following perturbation of gene B
Measurement: gene expression by RNA-seq

Increased expression (225):
IFIT2, CYP2E1, TSGA13, UGT1A8, LASP1, AMTN, CLEC19A, ELSPBP1, UCP3, UCP1, PEX19, PAX3, CD19, PI15, GGT6, NKX2-6, PCDHA7, IL12RB1, ELAVL4, ISM2, SIX2, TMPRSS11D, CD274, PDE6A, CHRND,
LILRB3, PROCA1, SIGLEC5, PARP10, CPB1, OCSTAMP, LONRF3, NPIPA2, MUC22, SLC39A12, TSHZ1, MRC1, CLCN6, ZAP70, MOGAT3, RGPD3, MFAP4, FLI1, TRIM73, SLC39A3, ADGB, CXCL1, RAPSN, SFTPB, NOTUM,
GUCY2F, C9orf152, GSTT2, LCE7A, LNPK, H2BC1, STEEP1, BTBD8, PLG, ZNF728, RAG1, PROP1, ZMYM2, ABCC12, SLC25A6, NAXD, NIBAN3, RAMACL, H4C12, DNAAF6, TENT5D, H4C13, CFAP97D1, CFAP141, KASH5,
GUCY1A1, SEPTIN8, EPOP, ZNF441, TSPAN8, TSPAN1, NPFF, RASAL3, FAM186B, TBX3, TLR7, TLR2, C10orf67, MEOX1, CD48, LINC02560, CCR6, PRR4, CCR1, OR52E5, GATA1, FBXO28, MYO18B, PXDC1, GDF6,
GDF9, LRRC72, TAS1R1, BLNK, S100P, ERVFRD-1, SPRN, HSD17B13, THTPA, AQP7, CXCR2, KAZALD1, OAZ3, ISY1, SCN11A, C2CD4B, PCDHGA1, CSTA, LRTM2, OR56A3, RORC, SERPIND1, DYTN, DCAF12L2, LRRC36,
C17orf107, MBOAT4, AASDH, TMEM132D, GAGE10, HCLS1, COX7B2, TEKT5, DAW1, SLC38A3, LHX5, LGALS14, MSMP, SPATA16, FTL, PCDHAC1, LAMB3, WNT4, PRTN3, SPHKAP, GSTA1, HRCT1, EGR2, KLK2, CWH43,
UTS2R, C8G, SLCO2B1, MESP1, PLA2G12B, SIGLEC15, GJC2, ALOX5AP, ABCA4, ADAM21, XCR1, TGM5, ADRA1B, CYP3A43, LYZL2, RNASE9, AGBL1, THEM4, KCNH4, CEACAM21, LOXL4, GPAT2, ALDH8A1, DDX53, SGCG,
CCDC83, SNAI2, FXYD2, WFDC11, IRX1, IRX4, GRAP2, SNTN, GLT6D1, LST1, FGF17, DEFB134, PIK3C2G, CLCA1, CD80, CHRM2, LPAR5, CD8A, EPX, PSMA5, RAB13, APTX, ANP32A, NPR2, PILRB,
PPP1R14B, MPV17L, CAPN10, PCNA, CGGBP1, CCDC167, POLR1A, PAK4, STK39, NUAK1, MED31, HPF1, ATPAF1, KRT7, WDR27, CERS1, SUSD3, C17orf100, SLC35C1, SIGMAR1, NFXL1, PRADC1, TBC1D10A, BLCAP, ARAP2

Decreased expression (125):
- CLSTN2 (calsyntenin 2)
- NPAS2 (neuronal PAS domain protein 2)
- VPS4B (vacuolar protein sorting 4 homolog B)
- NR2E3 (nuclear receptor subfamily 2 group E member 3)
- EIF4ENIF1 (eukaryotic translation initiation factor 4E nuclear import factor 1)
- C3orf49 (chromosome 3 open reading frame 49)
- RRP36 (ribosomal RNA processing 36)
- FICD (FIC domain protein adenylyltransferase)
- STAR (steroidogenic acute regulatory protein)
- CD79B (CD79b molecule)
- CACNA2D1 (calcium voltage-gated channel auxiliary subunit alpha2delta 1)
- DEPDC7 (DEP domain containing 7)
- RTKN2 (rhotekin 2)
- WFDC10B (WAP four-disulfide core domain 10B)
- ZNF287 (zinc finger protein 287)
- ZNF469 (zinc finger protein 469)
- SNTG2 (syntrophin gamma 2)
- RCN3 (reticulocalbin 3)
- APCDD1 (APC down-regulated 1)
- CCDC90B (coiled-coil domain containing 90B)
- SOX30 (SRY-box transcription factor 30)
- IL18BP (interleukin 18 binding protein)
- USH2A (usherin)
- CD302 (CD302 molecule)
- LOC102723564 (E3 ubiquitin-protein ligase HERC2-like)
- KITLG (KIT ligand)
- FAM193B (family with sequence similarity 193 member B)
- SEPTIN1 (septin 1)
- PATL2 (PAT1 homolog 2)
- NKAIN4 (sodium/potassium transporting ATPase interacting 4)
- PDXP (pyridoxal phosphatase)
- ZNF440 (zinc finger protein 440)
- GPC6 (glypican 6)
- SANBR (SANT and BTB domain regulator of CSR)
- PRRC2C (proline rich coiled-coil 2C)
- SPART (spartin)
- SNAP91 (synaptosome associated protein 91)
- FHOD1 (formin homology 2 domain containing 1)
- C2 (complement C2)
- DGCR2 (DiGeorge syndrome critical region gene 2)
- SH3BP4 (SH3 domain binding protein 4)
- SMTNL2 (smoothelin like 2)
- CHST1 (carbohydrate sulfotransferase 1)
- PCDHA10 (protocadherin alpha 10)
- SLC2A12 (solute carrier family 2 member 12)
- SOX4 (SRY-box transcription factor 4)
- NSUN3 (NOP2/Sun RNA methyltransferase 3)
- ZC3H4 (zinc finger CCCH-type containing 4)
- PCSK9 (proprotein convertase subtilisin/kexin type 9)
- BRSK2 (BR serine/threonine kinase 2)
- GLTP (glycolipid transfer protein)
- SEC24A (SEC24 homolog A, COPII component)
- NFIX (nuclear factor I X)
- IQCN (IQ motif containing N)
- CYTIP (cytohesin 1 interacting protein)
- FIMP1 (fertilization-influencing membrane protein 1)
- ADAMTS15 (ADAM metallopeptidase with thrombospondin type 1 motif 15)
- NPNT (nephronectin)
- FNDC11 (fibronectin type III domain containing 11)
- TLE6 (TLE family member 6, subcortical maternal complex member)
- C9orf43 (chromosome 9 open reading frame 43)
- OR2A7 (olfactory receptor family 2 subfamily A member 7)
- PTMS (parathymosin)
- TAFA3 (TAFA chemokine like family member 3)
- ACTA2 (actin alpha 2, smooth muscle)
- CMKLR1 (chemerin chemokine-like receptor 1)
- OAS3 (2'-5'-oligoadenylate synthetase 3)
- CCDC125 (coiled-coil domain containing 125)
- LOC124906010 (uncharacterized LOC124906010)
- CKS1B (CDC28 protein kinase regulatory subunit 1B)
- RAB40A (RAB40A, member RAS oncogene family)
- EXTL1 (exostosin like glycosyltransferase 1)
- OR4D1 (olfactory receptor family 4 subfamily D member 1)
- UBAP1L (ubiquitin associated protein 1 like)
- SATL1 (spermidine/spermine N1-acetyl transferase like 1)
- LYG2 (lysozyme g2)
- UFSP1 (UFM1 specific peptidase 1)
- FERMT3 (FERM domain containing kindlin 3)
- CAMK2B (calcium/calmodulin dependent protein kinase II beta)
- GDPD2 (glycerophosphodiester phosphodiesterase domain containing 2)
- ALDH3B1 (aldehyde dehydrogenase 3 family member B1)
- SCNN1B (sodium channel epithelial 1 subunit beta)
- APBB1IP (amyloid beta precursor protein binding family B member 1 interacting protein)
- GLRB (glycine receptor beta)
- EPHA5 (EPH receptor A5)
- GABRD (gamma-aminobutyric acid type A receptor subunit delta)
- SPATA32 (spermatogenesis associated 32)
- SLC30A10 (solute carrier family 30 member 10)
- KYNU (kynureninase)
- GSDMA (gasdermin A)
- MISP (mitotic spindle positioning)
- CRYGS (crystallin gamma S)
- MUC19 (mucin 19, oligomeric (gene/pseudogene))
- LEP (leptin)
- DCDC2B (doublecortin domain containing 2B)
- RASA4 (RAS p21 protein activator 4)
- THEM6 (thioesterase superfamily member 6)
- KCNJ10 (potassium inwardly rectifying channel subfamily J member 10)
- CD247 (CD247 molecule)
- KCNH5 (potassium voltage-gated channel subfamily H member 5)
- PARP15 (poly(ADP-ribose) polymerase family member 15)
- FBXO34 (F-box protein 34)
- KMT2E (lysine methyltransferase 2E (inactive))
- PLAAT3 (phospholipase A and acyltransferase 3)
- BMPR1B (bone morphogenetic protein receptor type 1B)
- AAAS (aladin WD repeat nucleoporin)
- ANAPC1 (anaphase promoting complex subunit 1)
- REEP5 (receptor accessory protein 5)
- ZNF223 (zinc finger protein 223)
- FAM131A (family with sequence similarity 131 member A)
- TGFBR3L (transforming growth factor beta receptor 3 like)
- CAD (carbamoyl-phosphate synthetase 2, aspartate transcarbamylase, and dihydroorotase)
- ARL8B (ARF like GTPase 8B)
- RPL11 (ribosomal protein L11)
- BCHE (butyrylcholinesterase)
- CD200 (CD200 molecule)
- ZBTB11 (zinc finger and BTB domain containing 11)
- GHRHR (growth hormone releasing hormone receptor)
- FKBP9 (FKBP prolyl isomerase 9)
- REDIC1 (regulator of DNA class I crossover intermediates 1)
- SEC16A (SEC16 homolog A, endoplasmic reticulum export factor)
- EDA (ectodysplasin A)
- SETDB2 (SET domain bifurcated histone lysine methyltransferase 2)
- ACTN2 (actinin alpha 2)
- CRACR2B (calcium release activated channel regulator 2B)
